# MBNL3

Organism: Homo sapiens
Source: CM4AI KOLF21J CRISPRi Gene Perturbation Atlas, Harmonizome

Up-regulated genes (226):
CYP4A11, ANKRD63, SPINK6, REELD1, GLUD2, TMEM213, NHLRC4, RAMP3, MEI1, NELL1, CLEC3A, AKR1C2, CIITA, SPX, SH2B3, OR10H5, APBB1IP, DLG3, OR13G1, HORMAD2, GPR78, SLC29A4, IDI2, TSEN54, PHAX,
CARD18, TDRD1, ADSS2, C7orf57, CLEC2A, OLAH, DMBX1, DNAJC5B, IL21R, NPC1L1, ALOX15, SPATA22, CLEC1A, NLRP13, MARF1, TBX18, SOWAHA, MYLK4, TRIM7, ERAP2, SOX15, KIAA2012, TMEM151A, OR14A16, MAB21L2,
GPR12, SLC17A2, POGLUT1, OLFML2B, OR2A7, OR56A4, CCDC68, PLIN1, LCT, CNOT12, KL, TEX53, LY6L, AMER2, DYTN, MARK2, ESR1, GATA4, POGZ, PCDHB6, THAP7, EZHIP, HAMP, HES7, RUNX1T1,
FOXG1, DNTT, KCNC2, ZNF592, OLFM4, HTR3C, DNAH10, C3orf80, TSPAN32, FABP5, PCDH12, CIMIP6, FAM186A, TMPRSS6, CUTA, SLC30A4, CAPN14, TMPRSS7, ZFTA, SMIM26, LMOD3, CARNS1, CIMIP2C, TSPAN12, INO80D,
POTEF, ARG1, OR4D2, AMIGO1, SLC12A3, SELENOM, DHRS9, IL26, ETFDH, FAT2, SEC63, FBXL8, FOXN4, ENTHD1, PAX3, SAMD5, EXOC3L1, SYTL4, ZNF610, SENP3, FBXO47, SHANK2, C4orf50, HHEX, LRRN4,
PPP1R3G, KCNE2, PDE6A, UCK1, MESP1, SRGN, SPATA20, GMNC, BHLHA9, RNF39, DNAAF8, BRINP3, TSPAN1, PNPLA1, S100A12, DUSP13B, FMOD, CDSN, DEFB134, VIT, TCF21, HES3, KRCC1, ABCB11, MFAP5,
ITM2C, SLC7A14, CFHR4, CDKL1, TRIM5, CAPSL, GPI, RGR, LAPTM5, TMEM121, OR52N5, PXDNL, TUBA4B, UGT1A8, CD177, CASP3, GAS7, CDHR4, CAPS, LY6S, PCDHGB1, P3H1, PDE1B, GPBAR1, CCDC126,
SRXN1, LST1, HSD17B1, GPR149, ZACN, KCNV2, SPMIP3, IMPG2, THNSL2, PCDHGA3, NUDT17, CA5A, TMEM205, C10orf67, CYP2A6, ALDH2, PITX3, CABP7, FGFBP1, IFIT5, NYX, MS4A4E, KRTAP4-1, MAPKAPK5, GLYATL1B,
FOXA2, WDFY4, AGR2, SLC39A4, GNG13, KRABD1, ACOT12, NRAP, RBM22, MAMSTR, CYP3A43, NT5DC4, RFPL3, SLC9C2, RASA4, MYD88, AQP6, SMIM22, MLN, IGLL1, TTC24, TAF5L, PSKH2, SLC25A31, SOST,
UBE2R2
